Organism: Homo sapiens
Source: Enrichr library LINCS L1000 Chem Pert
Set type: genes differentially expressed after treatment with a drug or compound
Resource: https://clue.io/

Up-regulated or higher (50):
- ADARB1 (adenosine deaminase RNA specific B1)
- ADRA2A (adrenoceptor alpha 2A)
- AGRN (agrin)
- ALDH3A1 (aldehyde dehydrogenase 3 family member A1)
- ALG8 (ALG8 alpha-1,3-glucosyltransferase)
- ALOX5AP (arachidonate 5-lipoxygenase activating protein)
- ARHGAP19 (Rho GTPase activating protein 19)
- ARHGAP26 (Rho GTPase activating protein 26)
- ARL2BP (ARF like GTPase 2 binding protein)
- ATP6V0A2 (ATPase H+ transporting V0 subunit a2)
- ATXN1 (ataxin 1)
- ATXN2L (ataxin 2 like)
- BEX4 (brain expressed X-linked 4)
- BMP3 (bone morphogenetic protein 3)
- CACNA1G (calcium voltage-gated channel subunit alpha1 G)
- CD4 (CD4 molecule)
- CDKN2D (cyclin dependent kinase inhibitor 2D)
- CEP85 (centrosomal protein 85)
- CHRD (chordin)
- CLEC16A (C-type lectin domain containing 16A)
- COPZ1 (coat protein complex I subunit zeta 1)
- CTBP2 (C-terminal binding protein 2)
- DENND1B (DENN domain containing 1B)
- DLEC1 (DLEC1 cilia and flagella associated protein)
- FAM53B (family with sequence similarity 53 member B)
- FLJ42627 (uncharacterized LOC645644)
- ITIH3 (inter-alpha-trypsin inhibitor heavy chain 3)
- ITIH4 (inter-alpha-trypsin inhibitor heavy chain 4)
- ITPKC (inositol-trisphosphate 3-kinase C)
- ITPR1 (inositol 1,4,5-trisphosphate receptor type 1)
- KCNAB1 (potassium voltage-gated channel subfamily A regulatory beta subunit 1)
- LSM14A (LSM14A mRNA processing body assembly factor)
- MRPL24 (mitochondrial ribosomal protein L24)
- NOTCH1 (notch receptor 1)
- NPAS1 (neuronal PAS domain protein 1)
- NR4A3 (nuclear receptor subfamily 4 group A member 3)
- NRF1 (nuclear respiratory factor 1)
- NRSN2 (neurensin 2)
- NRTN (neurturin)
- NRXN2 (neurexin 2)
- P2RY2 (purinergic receptor P2Y2)
- PRAMEF11 (PRAME family member 11)
- PRKD3 (protein kinase D3)
- PSMD4 (proteasome 26S subunit ubiquitin receptor, non-ATPase 4)
- QKI (QKI, KH domain containing RNA binding)
- RAB3GAP2 (RAB3 GTPase activating non-catalytic protein subunit 2)
- RBCK1 (RANBP2-type and C3HC4-type zinc finger containing 1)
- RENBP (renin binding protein)
- SRCAP (Snf2 related CREBBP activator protein)
- TCP10L3 (t-complex 10 like 3 (pseudogene))

Down-regulated or lower (78):
JADE2, RBMX, CSNK2A2, RAI14, CPSF6, CEP68, DOK1, ASGR2, STAT5B, SMNDC1, COASY, GNAS, AP3S2, ADRA1A, TGFBR2, H2BC5, HLA-DRA, CFAP410, GAS2, CRB1, ATP6V1E1, LINC01565, APOC4, ZDHHC6, CAPZA2,
ABHD2, CDSN, CENPN, CLSTN1, FGA, GRB10, CCL5, TUBB6, CNPPD1, GLOD4, CADM4, CETN3, ZSWIM1, ATP9A, TMA16, NRG1, QTMAN, MRPS2, ERAP1, PAPPA2, ACTB, CDK1, ACTN4, AKAP13, EHMT1,
GNG5, USP14, HADHB, CRIM1, NUCB2, HOXA5, ASXL2, MYO1F, SHB, DDR1, C6orf62, ESRRA, B3GALT1, HLA-DMA, CIAO3, GYG2, DNAI2, ZSCAN5A, BNC2, CD86, CCHCR1, ZNHIT2, APBB2, CEP135, ATXN7L1,
FBXW7, SOCS2, CD8A

Gene set: CPC014 PHH 24H-s1122-10.0
